LJP005 HCC515 24H-trametinib-3.33
Homo sapiens, Enrichr library LINCS L1000 Chem Pert

Set type: genes differentially expressed after treatment with a drug or compound
Resource: https://clue.io/

Up-regulated or higher (154):
AAMDC, ABAT, ACP3, ADM, AHNAK, ANXA4, ARMCX3, ASS1, AUH, BLVRB, BTG1, C5, CAPN1, CAT, CCNG2, CD14, CDH1, CDH3, CDKN1C, CEBPD, CES1, CFB, CFD, CHST15, CLU,
CP, CRYAB, CTSA, CTSB, CYP4B1, CYP51A1, DAB2, DDX3Y, DEFB1, DHCR24, DNAJB2, DNAJB9, EFNA1, EIF1AY, EPHX1, F11R, F13A1, FARP1, FGA, FGB, FGG, FOSL2, FOXO4, FXYD3, GABARAPL1,
GADD45B, GJA1, GLUL, GPX3, GRN, GSTM3, H2AC6, H2BC5, HBB, HERPUD1, HMGCR, HMGCS1, HMOX1, HSD17B7, HSPB1, IDH1, IL1B, JUP, KLHL24, KRT14, KRT23, KRT5, LAMP2, LCN2, LGALS3,
MAGED2, MAOA, MSMB, MSMO1, MSRB1, MTSS1, MUC1, MVP, MYL9, NDRG1, NEAT1, NEBL, NEU1, NFE2L1, NFIL3, NNMT, NOTCH1, NUPR1, OLFML2A, ORAI3, PBXIP1, PDZK1, PDZK1IP1, PERP, PGGHG,
PI3, PIK3R3, PLIN2, PLXNB2, PPL, PRSS23, PYCARD, QPRT, RAB11FIP1, RAB9A, RALGDS, RARRES1, RASSF4, RBM47, RNASE4, RPS4Y1, S100A7, S100A8, S100A9, SAT1, SC5D, SCARB1, SCD, SCNN1A, SCPEP1,
SEL1L3, SELENOP, SIDT2, SLPI, SPINT1, SPINT2, SPON2, SULT1A1, SYNE2, TACSTD2, TCTA, TM7SF2, TNFSF10, TPP1, TPST2, TRIM22, TRIM29, TSC22D3, TSPAN31, TTC39A, UBXN4, UCP2, VAMP8, VAV3, VTCN1,
WFDC2, XBP1, YPEL5, ZNF91

Down-regulated or lower (154):
PBK, CDC20, GTSE1, TACC3, MCM5, SPON1, MCM3, CDC7, PLK4, BUB1, SRSF7, PA2G4, CEP55, RFC4, EXO1, TUBG1, POLE2, ASPM, CCNA2, MTHFD2, IFRD2, EZH2, H4C3, KIF20A, CCND1,
CENPF, MTHFD1, GINS2, CKS1B, NCAPG, GGH, SPDL1, NCAPG2, HMGB2, HELLS, C1QBP, PDE4B, RRM2, MELK, TIPIN, NCAPH, CCP110, RNASEH2A, BIRC5, CCNB1, STX1A, NOLC1, NEK2, ESPL1, ASF1B,
TIMELESS, DKK1, PCLAF, NEIL3, UBR7, FANCI, H2AZ1, HSPD1, DTL, CENPA, KIF18B, HMMR, DNAJC9, APOBEC3B, CDK1, HNRNPAB, PNMA2, PRIM1, SUV39H1, RAD51AP1, KIF4A, SMC2, ATAD2, PAICS, XIST,
USP1, SPRY4, FOXM1, YKT6, RFC5, PPAT, ZWINT, KIF14, SPRY2, MCM7, VRK1, DUSP4, DBF4, CENPN, MCM10, MCM6, DLGAP5, LIG1, CTPS1, CDCA4, CDC6, FBXO5, FABP7, DSCC1, FOSL1,
MKI67, HMGA1, PRKACB, SRM, TYMS, MYBL1, PCNA, KIF11, TMPO, MCM2, UNG, RANBP1, GAL, TRIP13, TTK, CDC25A, ORC6, RACGAP1, SHCBP1, HJURP, ETV1, RFC3, IL13RA2, SLC20A1, TPX2,
CENPU, BRCA1, TK1, MAD2L1, FEN1, CENPE, CCL2, DUSP6, ITM2A, UBE2S, MYC, ANP32E, RAD51, MCM4, CDC45, CKLF, IER3, AURKA, PHLDA1, KIF15, CCNE2, NDC80, NOP16, PCSK1, DHFR,
TOP2A, GINS1, NME1, CDT1
